CPC014 A549 6H-s1003-10.0
Homo sapiens, Enrichr library LINCS L1000 Chem Pert

Set type: genes differentially expressed after treatment with a drug or compound
Resource: https://clue.io/

Up-regulated or higher (160):
ACOX1, ADAP1, ADARB2, ADCY9, ADGRG1, ADRA1A, AGPAT1, ALDH3B1, ALDH7A1, ALG8, APMAP, ASB4, ATOSB, ATP6V0A1, BCKDHB, BMAL1, BRAP, BRWD1, C11orf71, C14orf93, C2CD2L, CALU, CAMK2B, CBFA2T2, CBLL1,
CCDC59, CCL18, CD4, CD40, CDC14A, CDC14B, CHCHD7, CHML, CLCNKB, CNOT3, COCH, CPSF7, CTRB2, DCAF11, DCSTAMP, DDB2, DKFZP434A062, DNAH6, DNAJC6, DPT, DRD1, DYNC1LI2, ETF1, FBXL12, FKBP1A,
FRMPD1, FSD1, GAPDH, GJB3, GPALPP1, GTF2E2, HLTF, HSPG2, HTR5A, HUNK, IDS, IDUA, IER3IP1, IFI44L, IFNA2, IFT81, IGFALS, IL16, IL22RA1, INPP5B, IPO7, ITCH, ITGA2B, ITGA5, ITGA7,
ITGB4, ITIH3, ITPR1, IVD, KCND3, KCNH6, KCNMA1, KERA, KIAA0509, KIF17, KIF1B, KIR3DL1, KRIT1, KRT19P2, KRT31, KRT4, LAMB4, LDOC1, LHCGR, LOC100508797, LOX, LPCAT4, LYST, MACF1, MAP2K2,
MAP2K7, MAP3K3, MAPRE3, MEIS3P1, MIS18A, MLEC, MPZL1, MTHFD2, MTMR7, MTMR8, NBR1, NCR3, NOX4, NPDC1, NPHS1, NPR2, NPY, NR2E3, NR4A3, NRXN2, OGT, OPRM1, OSM, PGRMC1, PIGF,
PNLIPRP2, PPFIBP2, PPP2R5D, PRCP, PREPL, PSG3, PTGDR, PTPRC, PYY, QKI, RASA1, RASGRP3, REEP4, RIPOR1, RREB1, SHTN1, SIGLEC8, SIRT3, SLC26A1, SPICE1, SYNRG, TAF1D, TAPBPL, TCF12, TM4SF1,
TMT1A, TSR3, UCP3, ULK2, WASHC3, WNT7A, WSB2, XK, ZNF329, ZNF821

Down-regulated or lower (66):
FAM163A, PSMA7, TSPAN6, FAM120A, EIF1AX, ZNF586, DMAC2L, ERLIN1, CHIC2, CREBZF, ARHGAP25, PPP1R17, CDHR1, DHRS2, FHL1, CRY2, CLEC16A, ALX1, NUSAP1, SH3BP5, PIK3R4, PSMC6, CCDC40, NMT1, GFER,
CD7, FLOT1, FBXL6, RFX5, CENPE, EDNRB, CIB2, GHITM, ATP6V0A2, NOSIP, CROCC, NUP62, RBM6, COL8A1, BABAM2, DDX10, CISD1, CASP3, HDGFL3, AMBN, AURKA, PSMD2, CX3CR1, DYRK1A, CHRNG,
NR1I2, DPYD, AMBP, APBB2, EHD1, PVRIG, B3GALT1, FKBP8, FOXF1, JADE2, FAM13A, DEPDC5, PLSCR3, ACACA, CEP83, HHEX
